# BRD-K75205131

Organism: Homo sapiens
Source: Harmonizome dataset LINCS L1000 CMAP Chemical Perturbation Consensus Signatures
Set type: small molecule perturbation
Association: gene-small molecule associations by differential expression of gene following small molecule perturbation
Measurement: gene expression by L1000 assay

Increased expression (39):
PLCB3, PTK2, VDAC1, TM7SF3, LIMA1, NOAZFP, ZNF23, PLCG1, PLS1, ADH5, CAVIN2, SYNC, TFB2M, EDEM1, PDHA1, ENOSF1, RFTN1, CD27, RABGAP1, GARRE1, HS3ST3A1, PER1, DIRAS3, SLAMF1, LRRC2,
TESPA1, BDKRB1, FTH1, NKX2-1, GPD1L, ECM2, FBXW2, ECSIT, RBM19, MAST2, ABCA8, FBLN5, GIMAP5, MCOLN1

Decreased expression (61):
NR2F6, MAP4K4, CLTC, IKZF1, CISD1, OCEL1, DNAI1, PLCB1, PDE3B, PRPF40A, IL16, ERBB4, SSX3, MSRB1, ST3GAL6, NEK11, SLC66A1, PIK3CG, PCDHB1, ZBBX, RPAP2, COPB2, IL9R, MIR600HG, LRP2BP,
VWA1, MAGEC1, FOLH1B, ADGRB3, TMC6, ST8SIA4, KCNE1, PDE4C, OPRK1, TNFSF4, MEF2C, DNAH3, CANT1, HEATR6, ABCA4, APBB1IP, RIBC2, ZNF148, HPN, ROPN1B, CX3CR1, ZFR, CA6, RIN2, HIRIP3,
RNF32, ZC2HC1C, GOLPH3, CYP17A1, FOXN3-AS2, CFAP45, FAR2, USE1, GMPS, NCKAP1L, RCVRN
